Organism: Homo sapiens
Source: Enrichr library L1000 Kinase and GPCR Perturbations
Set type: genes differentially expressed after knockdown, knockout, mutation or overexpression of the named gene
Resource: https://clue.io/

Up-regulated or higher (300):
ACKR5, ADAM18, ADGRE1, ADGRE3, ADRA1D, AFF3, ANAPC2, ANGPTL8, ANXA2P1, APC, APC2, APOF, APOL6, ARHGAP45, ARHGEF15, ASMT, ASMTL-AS1, ATP11B, ATP4B, ATP8B3, AVPR1A, BAIAP3, BAZ2A, BICDL1, BMAL1,
BRDT, BRIX1, BTRC, C2, C22orf46P, C2CD3, C6orf15, CABP2, CAMK4, CAPN9, CASP5, CCAR2, CCT3, CD209, CD55, CDC34, CDHR2, CDHR5, CDK20, CDKL1, CELA3B, CEP131, CEP192, CEP83, CFAP410,
CFAP46, CHD4, CMTR1, CNOT4, CNOT6, CORO1B, CRACDL, CROCC, CRX, CRYBA4, CSF3, CST5, CTRC, CXCL2, CXCL3, CXCR4, CYB5B, CYP2A7P1, DAXX, DDX49, DOHH, DOP1B, DSCR4, DTX3, DUSP11,
E2F3, EEF1E1, EFNA2, EFR3B, EIF5A2, ELP4, ENTREP2, EPHB2, ERCC1, ERN1, ETV1, ETV5, FAM32A, FANCC, FARP2, FETUB, FGF21, FSCN2, FUT6, G6PC2, GARS1, GASK1B, GCK, GEMIN7, GFRA2,
GHSR, GJB5, GLS2, GNRH2, GPR173, GPR4, GPR45, GPR85, GRK3, GTF3C4, GTPBP1, H2AC16, H2AC18, H2AC4, H3C1, H3C12, HBEGF, HBP1, HERC4, HEXA-AS1, HGC6.3, HK1, HOXD9, HSPA9, HSPBAP1,
HUS1, IDE, IDO1, IFNA6, IFT81, IGLV6-57, IQSEC3, IRGC, KANK3, KCNA2, KCNC2, KCNC4, KCNJ4, KCNV2, KDM5B, KLF10, KLF17P1, KLHL26, LAPTM4A, LARP7, LCOR, LILRB3, LILRB4, LILRB5, LIPA,
LOC100131532, LOC100287483, LOC81691, LOXL2, MADCAM1, MAGEA6, MAGOH2P, MAP3K20, MAPK4, METTL4, MFSD12, MGAT5, MIR622, MLLT1, MON1B, MPP1, MRPL18, MRPS11, MRPS18C, MTFR1, MTX2, MYH14, MYH6, MYL10, NAGLU,
NCBP2, NDOR1, NDST4, NDUFA2, NEU3, NEUROG3, NHERF2, NKX2-5, NME6, NNAT, NPAP1, NPEPPS, NR2C2, NTHL1, NUP42, OPRK1, OR2H2, OR7E19P, OSM, PAF1, PAQR4, PDCD1LG2, PDGFB, PDHA1, PHF21A,
PI4K2A, PLAUR, PPIL2, PRAMEF10, PRAMEF12, PRICKLE3, PRKAG2, PRKCE, PRKG2, PSG7, PSMB7, PSMD5, PTGER2, PTK2B, PTPN6, PTTG1IP, QTMAN, RAC1, RAI1, RALGDS, RALGPS1, RBMXL2, RCVRN, RGR, RIMS2,
RPL7, RSPH6A, SAP30L, SDHAP1, SEMA3D, SERPINB4, SLC12A4, SLC12A5, SLC26A1, SLC34A1, SLC68A1, SLC7A2, SNAPC4, SNRNP200, SNX1, SOCS1, SOX1, SP100, SPATA31C2, SQOR, SRGAP3, SSTR5, ST7L, STAT1, STEAP1,
STEAP1B, STMN3, STX3, TACR1, TACR3, TAF7L, TAP1, TARS2, TBCD, TBX1, TEX28, TFDP1, TGFB1, THRB, TLR1, TMCO6, TMEM238L, TMEM51, TOP3B, TOR1B, TRA2B, TRAP1, TREH, TRMT13, TRMU,
TRPC2, TRPM2, TSKS, TTLL12, TUBA1B, TUBGCP5, TULP4, ULBP1, URB1, VAV2, VPS26C, VPS37C, WNT16, XCR1, YY2, ZC3H12A, ZFR2, ZNF177, ZNF180, ZNF385D, ZNF787, ZNF839, ZNRD2, ZNRF4, ZXDB

Down-regulated or lower (300):
CLDN11, RHOQ, HDLBP, SCAP, RTL8C, BTBD2, RNF40, PLPPR2, EOLA2, SLC30A5, PER2, PEX10, FKRP, PPARA, WDR33, ZBTB7C, SOX30, PTPN1, TERF2IP, SLC5A2, CAPZB, MLL4, GRK2, MCM3AP-AS1, TRAV8-3,
AGBL5, OBSCN, CRH, COQ3, SH3BP1, GTSE1, TBC1D1, ELOVL2, TBL1Y, LPAR4, PIGL, DRC3, ARHGAP10, JPH2, SLC52A2, OSGIN2, TIMM8A, TOM1L1, RAD51C, UBE2NL, DLG5, CSTF2T, KIAA1549L, ATP2B3, CCDC28B,
GMPR2, ANO1, SETMAR, DRICH1, SND1, EPB41L2, DPT, SMO, BTF3, CAPN10, CRCP, CHRNA6, RIC3, TEX261, FAM224A, PLD2, GNAT3, BBS10, FAM186A, SNRPB2, RABL3, SLC39A8, SYT2, SLC9A5, ILK,
LINC00474, AFDN, TAOK2, TRIM32, CCR6, SCN11A, ANK1, ZNF135, XPNPEP3, PPIA, PDE6A, CHRDL1, RTN4, PNN, GLI1, CCDC28A, BCL3, RASSF7, KLF15, KCMF1, MACF1, UBOX5, MID1, ZNF185, AIMP2,
FCAR, ZBTB14, PIK3C2G, FASTKD2, TRBC2, MMS19, ANGEL2, CACNG4, RUFY3, EHMT2, MMP27, TINF2, NEU2, GP6, PAWR, SND1-IT1, KCNA4, RRN3P1, TSC22D2, TEAD3, EPYC, PADI1, DGCR5, DIO3, SUOX,
FLJ11710, PHF1, SIPA1, RCE1, F2RL2, APH1A, DNASE2B, MAPKAPK2, SLC12A1, CHRNE, SAP30L-AS1, FBXO9, ADAM19, ERGIC3, PTPRA, EPHA7, IL36A, EEF2KMT, GOLIM4, CYP24A1, THAP12, FBXO11, KPNA6, SLC4A2, ARL6IP5,
RPL3, RPL30, GLYAT, HNRNPA0, LDB2, LRRC75B, STX12, GPR107, FAM110D, TAPT1, GIT1, PYCR1, FRK, CCL16, FAM66D, MARCHF6, SLC15A1, FBXO7, ITGB1BP2, MDM2, HCRT, ATP1B1, CFLAR, RARB, APRT,
NME3, CENPT, TMEM80, ZSWIM1, ANK2, PIK3C3, POMGNT1, CPLX2, ARAP1, COL4A4, HTR1F, SNX15, INTS15, TADA3, PTGER3, LRP1, ATG7, KLHL28, EMSY, CFAP70, STAG3L4, PORCN, SATB1, ZNF22, RABEP2,
FAM168A, DTX2P1-UPK3BP1-PMS2P11, TMCC2, SEPTIN2, NPEPL1, AKIRIN2-AS1, TBL1X, DERA, PTH2R, JPT2, TGFBI, ZNF512B, EPHX3, KLHDC10, PFDN1, KAT8, HSD17B4, RPS10, TMEM222, MNT, RPS29, SLC1A5, RASAL2, MBIP, ATP5MC2,
ACRV1, ATG16L1, LOC282997, SIRPB1, GGA2, EPB41L5, KCNF1, ZNF24, MUM1, CACFD1, TACC1, PIK3CB, BARX2, TNFRSF12A, MYL7, CT55, POGK, KCTD9, HYMAI, CDC42EP4, GSTT4, NR2C1, KRTAP5-9, MAGT1, ABHD11,
C6orf47, HMGXB3, PDS5B, GALNT1, FGF7, DGKE, NENF, KRT24, CIDEA, LIMS2, NIN, ADSL, ABCB8, CPAP, TPMT, TRH, EML4, DNPEP, HCFC1R1, CT62, PEG10, TNFRSF10D, PHF20L1, ASB1, TCL6,
CFTR, OPRM1, NKAPD1, EDN1, WDTC1, CSDE1, CYP51A1, CAPN6, RPS27, CEP104, UNKL, PIGZ, ATF7IP, HHAT, SLC25A11, DRG2, GAN, CDON, LIMS1, R3HDM1, POPDC2, LOC100127886, UBE4B, MINK1, ABCB4

Gene list: LPAR6 knockdown 96h HA1E
